# Anisomycin Fibroblasts (3T3 cells) 188.5 nM 1 hr GSE55776

Organism: Mus musculus
Source: Enrichr library RNA-Seq Disease Gene and Drug Signatures from GEO
Set type: genes differentially expressed between conditions of a GEO RNA-seq study
Resource: http://www.ncbi.nlm.nih.gov/geo/

Up-regulated or higher (497):
Pip5k1a, Gm7008, Ajuba, Ptp4a1, Jade2, Dot1l, Micall1, Mnt, Ptges, Btg2, Sash1, Lzts3, Ifit3, Mapk6, Txnrd1, Mxd1, Palld, Cdk6, Stard4, Nr1d1, Twist2, Uap1, Cdc42ep1, H3f3b, Noct,
Rps6-ps4, Ccnl1, Atf3, Pvr, Hbegf, Nt5dc3, Sesn2, Dusp6, Nfe2l2, Nup153, Ccn2, Rassf1, Traf4, Tlnrd1, Cdc42ep2, Akap13, Hic1, Ebf3, Mef2d, Pfkfb3, Junb, Amigo2, Nfkbie, Tiparp, Hes1,
Bcar1, Trip6, Dcun1d3, Bcl3, Plat, Fasn, Amotl2, Mcl1, Dusp10, Snai1, Atxn2l, Ddias, Gem, Fem1c, Rap1b, Tcim, Map7d1, Egr1, Vasn, Gadd45g, Slc25a25, Tnfaip1, Itpkc, Nabp1, Cemip,
Cd44, Phlda1, Snx33, Tnrc6b, Fam107b, Mapk1ip1l, Ppp1r12b, Zfx, Gse1, Slc2a1, Ddit3, Klf4, Edn1, Rbm38, Rapgef2, Chka, Tgif1, Odc1, Zfand5, Clic4, B4galt5, Eda2r, Dnajb2, Trib1, Cbarp,
HIST1H2AP, Coq10b, Tsku, Cbx4, Pim3, Rnf169, Ubc, Ddit4, Polr3d, Ifit1, Lats2, Tra2b, Irs2, Ldlr, Gm45234, Cyp51, Il1rl1, Sgk1, Tnfsf9, Ammecr1l, Rnf19a, Rhbdf2, Aen, Tmbim1, Jun,
Rlim, Aif1l, Eno2, Rpl3-ps1, Pxdc1, Helz2, Dnajb1, Zfp9, Zmiz1, Tagln2, Phf13, Zbtb21, Cdkn1a, Cdv3, Bcl6, Ugcg, Nfatc4, Brd4, Zc3h12a, Mat2a, Hmga1, Ngf, Serpine1, Nr4a1, Purb,
Trio, Cnot4, Mx2, Adnp, Top1, Vps37b, Spty2d1, Errfi1, Egr2, Rgs16, Ppp1r10, Homer1, Runx2, Dusp8, Zyx, Gm6311, Dusp5, Nfkb2, Sc5d, Irf2bp2, Irgm2, Foxo3, Flnc, Ccl7, Zswim4,
Bcl2l1, Mtcl2, Tuba1a, Sdc4, Ubap1, Brd1, Cish, Polr2a, Gfod1, Pcbp1, Mafg, Lpin1, Dnajb5, Tnfrsf12a, Dusp1, Sec16a, Nup98, Ch25h, Insig1, Hsd17b7, Adamts1, BC005537, Rap2b, Stk35, Skil,
Smcr8, Polk, Jund, Cited2, Klf6, Iffo2, Ahdc1, Dnajb4, Irgm1, Ankrd1, Maff, Mideas, Fos, Zfp263, Lpar6, Heg1, Cttnbp2nl, Fosb, Pprc1, Inka2, Lss, Srf, Rpl15-ps3, Hapstr1, Egr3,
Baiap2, Epha2, Nuak2, Cebpd, Mn1, Chd1, Spry2, Atl2, Jag1, Ifit2, Sf1, Arhgap23, Adm, Nectin2, Resf1, Elf4, Tob1, Pmvk, Fgf7, Ccn1, Bhlhe40, Pim1, Cdk12, Aff4, Plk2,
Spry4, Spry1, Kmt2a, Tgtp1, Trim59, Zfp948, Csf1, Stat2, Jmjd1c, Cebpb, Susd6, Fbrs, Mex3d, Cxcl10, Zfp36, Abl2, Ier3, Csf2, Pde4b, Fosl1, Ppp1r15b, Hmgcs1, Sertad2, Rbpj, Gdf15,
Plau, Bag3, Tubb2a, Setbp1, Cfap43, Sertad1, Phf23, Rsad2, Ptgs2, Dact1, Ifrd1, Snx18, Rabgef1, Rusc2, Rpl10a-ps1, Phlda3, Pdk4, Sox4, Id3, Etv3, Ccnt1, Bcl2l11, Csrnp1, Msmo1, Golph3,
Ets2, Gtse1, Kmt2e, Dlgap4, Trp53inp1, Zfp292, Slc35e1, Gm12715, Sbno2, Rtp4, S1pr3, Ndrg1, Plk3, Bcl10, Rlf, Bicra, Brd2, Pom121, Sox9, Ppp1r13l, Nckap5l, Nab2, Topors, Smad7, Nfil3,
Usp36, Relb, Trim8, Per1, Vps37c, Ncor2, Zfp516, Irf2bpl, Mafk, Fbxo34, Rel, Litaf, Trex1, Gvin2, Mtmr10, Aebp2, Arl4c, Stk40, Rhob, Zfp36l2, Tpst2, Fdft1, Gprc5a, Lrrn4cl, Aff1,
Hk2, Thbs1, Csrp1, Tgif2, Pxn, Fam53c, Birc3, Rhou, Mt2, Raph1, Arf6, mt-Co2, Bbc3, Ell2, Map3k14, Tsc22d1, Ereg, Sat1, Hmgcr, Ppp1r15a, Sqstm1, Sik1, Il6, Pdlim7, Tubb6,
Dusp4, Prkx, Lrrc8a, Kdm6b, Enc1, Fam43a, Midn, Etf1, Ier5, Notch1, Zbtb7a, Fam133b, Tnfrsf10b, Arl5b, Srrm4, Zfp655, Nedd9, Btaf1, Osgin1, Klf10, Adnp2, Nufip2, Ptpn23, Atf4, Arid1a,
Adamts4, Zfp36l1, Tns2, Has2, Ptpn12, Ell, Sqle, Cyp1b1, Ptger4, Ugdh, Syvn1, Prdm2, Atxn7, Tuba1c, Maml1, Myc, Zfand2a, Klf3, Hivep1, Csnk1e, Vegfa, Wsb1, Synpo, Tnfaip3, Zbtb11,
Zbtb7b, Irf1, Ccl2, Nrip1, Samd4b, Gadd45b, Arid5b, Inhbb, Klf9, Btg1, Vdr, Usp22, Arid5a, Azin1, Zbtb4, Rnd3, Ier5l, Nfkbia, Plekho2, Slc3a2, Erf, Dusp16, Zeb2, Appbp2, Nr4a3,
Bach1, Slc20a1, Sec24a, Cxcl1, Fst, Zc3h10, Filip1l, Pnrc1, Bcl9l, Dab2, Tgtp2, Ppard, Klf16, Ep300, Lars2, Atxn2, Ppp1r18, Tfip11, Nrg1, Rela, Sde2, Ier2, Klf7, Lif, Mt1,
Sertad4, Klf13, Nfkbiz, Pogz, Fhl3, Socs3, Tcf7l2, Gdnf, Trp53inp2, H1f0, Tsc22d2, Idi1, Zbtb10, Rgma, Lima1, Jade1, Ccn4, Dlc1, Ndel1, Fosl2, Id1, F3

Down-regulated or lower (497):
Hnrnpa2b1, Cdk14, Wdr6, Tubb5, Rps10, H2-K1, Laptm4a, Ptn, Mxra8, Lman2, Lamp2, Gna12, Ly6e, Ptgs1, Rpl37rt, Gtf2i, Fstl1, Flnb, Rpl37a, Lama4, Ap2b1, Glg1, Cbx6, Ssr3, Mlec,
Vcp-rs, Gnb1, Uba52, Lamp1, Emilin1, Pebp1, Prrc2b, mt-Atp6, Rps5, Srp72, Canx, Rps27, Lamb1, Sema3c, Actb, Rpl24, Psmc2, Kpnb1, Frs2, Ftl1, Itm2c, Pdrg1, Hsp90ab1, Actg1, Dst,
Npm1, Rps15, Rps19, Myof, Rps17, Rrbp1, Gm7536, Col6a2, Ahnak, Eif3h, Myl12a, C3, Neo1, Hspg2, Zfp106, Leng8, Aplp2, Cltc, Grn, Rpl13, Vcl, Gas1, Sars1, Gm15459, Ifitm2,
Hdlbp, Paics, Timp2, Thbs2, Cavin1, Igfbp7, Prss23, Cad, Gm15500, Sesn3, Hnrnpk, Pcyox1, Hsp90b1, Rps12-ps3, Ccnd2, Rpl41, C1s1, Abcc5, Rpl8, Rps9, Vat1, Pgk1, Nme2, Rpl7, Fam114a1,
Rps15a, Igf2r, Huwe1, Grem1, Cyb5r3, Fam120a, Ganab, Hnrnpa3, Vcam1, Grina, Ddr2, Sf3b2, Hmgn1, Flna, Serpine2, Gsn, Rplp2, Colec12, Ogt, Scpep1, Fads1, Nid1, Gars1, Rps27a, Ap2a2,
Emp1, Gapdh, Cav1, Trim35, Ctbp1, Sned1, Cdh11, Rpl4, Arhgdib, Ltbp3, Rps26, Axl, Apod, Atrx, Mtch1, Hspa9, Rpl18a, Pdcd6ip, Ogn, Aco2, Cald1, Rps20, Dap, Col4a5, C1rb,
Mrfap1, Plxnb2, Atp1a1, Rpl10, Sulf2, Bmp1, Rplp0, Nucleolin, Ubb, Calm1, Serpinh1, Coro1b, Sel1l, Txndc5, Anapc1, Pdgfra, Col5a2, Ybx1, Rsrp1, Gdi2, Hspa5, Kdelr2, Steap2, Surf4, Rpn1,
Pam, Gatad1, Aldoa, Ctsb, Eef1g, Calr, Atp5f1a, Selenop, Col3a1, Gm28661, Ociad1, Tmem106b, Vcp, AC149090, Pdia3, Scd2, Rac1, P4hb, Cwc22, Rpl19, Col5a1, Cdk4, Rnf213, Sptbn1, Rpl11,
Rpl9, Rpl35rt, Rps7-ps3, Itgb1, Mbtps1, St13, Gas6, Ttc3, Kirrel1, Nono, Rpl32, Rpn2, Ptma, Pabpc1, S100a6, GM10801, Mmp2, Rcn1, Rps2, Sec31a, Slc38a2, B2m, Actn4, Yeats4, Sdc2,
Maged1, Lgals3bp, Tle5, Col1a2, Ctnnb1, Uggt1, Tm9sf3, Wls, Fzd1, Eef2, Plxna1, Rpl31, Col6a1, Stat1, Fbn1, Rpl6, Pcdhgc3, Nptn, Mrc2, Dync1h1, Rpl36a, Lgals1, Slc35e3, Ctsd, Macf1,
Rps16, Rps6, Ccnd1, Loxl1, Man2b2, Gm29216, 9530068E07Rik, Rpl30, Hspa8, Cp, Mxd4, Ephx1, Serinc3, Arsa, Ahnak2, Tpt1, Svep1, Myh9, Tns3, Psap, Copa, Uba1, Col1a1, Cnn2, Mroh1,
Eif4g1, Srrm2, Ccng1, Lipa, Fn1, Slc48a1, Mprip, Fscn1, Cttn, Bgn, Rpl10a, Ptprs, Nup107, Rplp1, mt-Cytb, Rpsa-ps10, Tln1, Mfge8, Cavin2, Pcdh7, Kif1c, Rps3a1, Rpl23a, Copg1, Cst3,
Col12a1, H3f3a, Fau, Ttyh3, Oxr1, Caprin1, Rps14, Anapc5, Serbp1, Gm8797, Eef1b2, Ctnna1, Oxct1, mt-Co3, Exoc4, Rpl3, Nucb1, Sparc, mt-Co1, Ddx39b, Calm3, Tgfbr2, Npc2, Ldha, mt-Nd6,
Gnai2, Gpi1, mt-Nd4, Ywhae, Cfl1, Rpl27a, Olfml2b, Amot, Rpl39, Rnase4, Rpl14, mt-Nd2, Mmp14, Itm2b, Rbfox2, Rps24, Vim, mt-Nd5, Maged2, Tmsb10, Rps8, Ints1, Efemp2, Golgb1, Prpf8,
Eif3c, Pcbp2, Eif4g2, Marcks, Crtap, Rpl28, Abhd4, Fth1, Clstn1, Dlk1, Slit3, Rack1, Rpl26, Atp6ap1, Pkd2, Zc3h7b, Dag1, Gns, Gria3, Tapbp, Agrn, Man1a, Gm28437, Tuba1b, Cxcl12,
Anxa1, Rpl22, Rpl15, Ptpn14, Serf2, Ankib1, Rpl7a, Ppp1ca, Rpsa, Gng12, Aldh2, Acly, Nisch, Bsg, Got2, Ctdsp2, Tmsb4x, Ctsa, Rpl21, Arpc1b, Rps4x, Rpl37, Rps3, Asah1, Cpsf6,
Slit2, Lox, Tmem176b, C1ra, Arhgdia, Lamb2, Atp5f1b, Pkm, Bst2, Hadha, mt-Nd1, Rps13, Pkd1, Slc25a3, Gnas, Lamc1, Scarf2, Rpl13a, Akr1a1, Tmbim6, Rpl38, Ndufs2, Ppia, Pcolce, Nrp2,
Rps11, Ctsl, Pgam1, Fat1, Krit1, Atxn10, Pdia4, Tpp1, Rpl18, Cd63, Rps28, Eif3f, Sptan1, Parva, Slc25a4, Eif4b, Ltbp2, Naca, Capn2, GM10718, Rpl17, Ly6a, Rpl12, Aebp1, Fbln2,
Ehmt2, Rpl5, Pik3r2, Rpl29, Anxa2, Dstn, Add1, Fkbp9, Lrp1, Ifitm3, Pros1, S100a11, Washc5, Nopchap1, Hexa, Trip12, Nedd4, Eif3l, Rcn3, S100a10, Atf5, App, Rps29, Eif3b, Ddb1,
Ano6, Ywhab, Rps2-ps13, Rps18, Calu, Tmem176a, Cct2, H2-D1, Gaa, Iqgap1, Cct5, Cd81, Rpl23, Dcn, Gabarap, Pxdn, Vcan, Serpinf1, Nfat5, GM10800, Ddx17, Tmem59

Study: GSE55776
